Celecoxib_HepG2/C3A
Homo sapiens, Harmonizome dataset Tahoe Therapeutics Tahoe 100M Perturbation Atlas

Celecoxib perturbation in HepG2/C3A cell line (Tahoe Therapeutics)

Set type: drug perturbation
Association: gene-drug perturbation associations by differential expression of gene following drug perturbation
Measurement: gene expression by RNA-seq

Increased expression (100):
SAMD4A SERPINA1 DST SVIL ITGA2 MAML2 FRMD5 DSPP PLCB1 RALGAPA2 DOCK4 HIVEP2 GPC6 GRB10 RUNX1 PAWR TRIO PLOD2 ITGAV VCL LRMDA LRRTM4 SERPINA3 FAM107B APLP2
ERRFI1 TNS1 PDLIM5 CRY1 CRIM1 SPATS2L IMMP2L VMP1 MYH9 SLC2A3 JMJD1C ARHGAP9 LIMS1 RAD51B UACA POTEF PLEKHA1 C3 PSME4 ASAP2 PRELID2 PUM2 MAGI2 DNAH17 DIP2B
PRKCA GPAM FAT1 ZNF644 ITGB1 AFF1 MBNL1 AGAP1 ERO1A RFX3 RASA2 SMYD3 ATP1A4 EIF2AK2 LMO7 PPARD DOCK5 FNIP1 ITCH PITPNC1 EHBP1 ANO6 EEF1A1 ZBTB20 MALRD1
RTN4 KIF1B LCOR RPL3 NEDD9 CEMIP2 AKAP13 MALT1 SRGAP1 STAT1 NBAS PPP3CA PRAG1 CDKAL1 FOXP1 MSI2 ERBIN TBC1D22A ACTR3 AHR PSEN1 OSBPL10 ESYT2 METTL15 EEPD1

Decreased expression (100):
HSP90B1 HSPA5 TPT1 MT2A RPS6 RPS8 RPL37A APOA2 RPS24 GPC3 CP AHSG RPLP1 ROBO1 PLIN2 SCD RPLP2 RPS12 IGFBP1 PEG3 RPLP0 RPL35A CCL20 FBF1 HSPD1
APOE GAPDH RPS29 RPS19 HSP90AA1 RPL34 ACSL4 SERPINE1 RPS3 RPS27A RPL38 FTL RPL23 RPS14 RRBP1 A2M PTMA RPS23 RACK1 RPL31 TFPI RPL5 TM4SF1 RPL9 TIMP1
SLC38A1 APOB RPS21 AMBP ACTG1 RPL12 DDIT4 TMEM123 RPL26 RPS10 FN1 RPS13 EML4 APOA1 RBM39 GNAS IER3 HSP90AB1 AKAP12 RPL11 RBM25 SDC4 CALR PABPC1 RPL32
ATP1B1 RSL1D1 MARCKS KDM3A INTS6 EIF2S2 EIF3A ITIH2 RPL19 EIF5B PTTG1IP WDR45B RPL37 PNRC1 NPR2 RPS11 GFPT1 HNRNPU STAU1 HDLBP RPS25 HM13 HSPA9 CANX POLR2A
